Gene set: CPD001 MCF7 6H-vorinostat-10.0
Species: Homo sapiens
Database: Enrichr library LINCS L1000 Chem Pert
Set type: genes differentially expressed after treatment with a drug or compound
Resource: https://clue.io/

Up-regulated or higher (83):
ABCA5, ACADL, ADAM23, ADCK2, AIRIM, AMDHD2, APOE, AQP4, ARHGAP28, ARID1A, ATP6V0A2, ATP6V1D, ATRX, ATXN2L, BAX, BIN3-IT1, BMAL1, BMP15, BTF3P11, CA5BP1, CACNA1D, CAPN1, CCDC144A, CCDC22, CCNA1,
CCNA2, CCND2, CCR9, CD164, CD8B, CDKN2A, CFAP298, CIB2, CNTNAP2, COL1A1, CPNE6, CRH, CTSS, DBH, DCHS2, DCLK1, DDR1, DEXI, DMAC2, DNAH3, DR1, DST, DUSP22, EPHB2, ERBB3,
ESRRA, EZH1, F7, FCGR2C, FOXO4, GADD45A, GAPVD1, GATD3, GHR, GYPA, HEG1, HERC6, HFE, HOMER3, KIF18A, KIR3DL1, MAMLD1, MAP3K4, NAXD, NFIB, NOTCH1, NPM1, PACSIN3, PLS1, POU3F2,
PRKCQ, PRPF18, PTMA, RASA1, SLC35F6, WWC2, ZNF586, ZNF91

Down-regulated or lower (77):
KBTBD2 TRAPPC6A PREPL TUBB6 PCM1 DNAJC4 LPGAT1 CTRL DCAF11 CCHCR1 ATP9A APMAP OR2W1 ATP2A3 HEMK1 ANKRD12 OPLAH CD4 COPZ1 METRN ATP6V1C1 BMP4 DMAC2L TXNRD1 ABCF2
ALOX5AP DNAI2 ARHGAP32 GPR161 NUSAP1 DAXX COA1 OXA1L ADSL CD3G DBP ENDOU NPAS2 CYP2A7P1 FBXO11 KRT19P2 HFE MBNL1 DUS1L RFX5 NPAT NQO2 LSM14A GAPDH DYRK1B
TMCO1 CCDC81 IFNA2 SHTN1 SMNDC1 ALDOC KCNK5 CYLD ARHGAP25 CRB1 AASS CD81 OSBPL7 INO80B ARID4B MNAT1 CLN3 TAF6 KNG1 CASP1 QTGAL CAPG TMPRSS3 EP300 NRTN
CAPZA2 ASGR1
